Organism: Homo sapiens
Source: Harmonizome dataset NIBR DRUG-seq U2OS MoA Box Gene Expression Profiles
Set type: drug perturbation
Association: gene-drug perturbation associations by differential expression of gene following drug perturbation
Measurement: gene expression by RNA-seq

Increased expression (41):
MYL6, PPDPF, COX8A, EIF5AL1, RPL18, RPL18A, ATOX1, RPS15, CST3, DVL1, NDUFA9, RABAC1, PLOD1, CDC34, ARL2, RPL37A, SEC61A1, PLIN3, GAPDH, C19orf33, HMGA1, ROMO1, C11orf24, DGCR6L, FAM50A,
NDUFA3, CCT7, AP2S1, TIMM17B, NDUFB10, POLR2E, CUEDC2, APRT, CISD3, LMNA, SSNA1, PRPF31, CLPTM1, LSM7, ABHD14B, CEMIP

Decreased expression (72):
- DAZAP2 (DAZ associated protein 2)
- TPT1 (tumor protein, translationally-controlled 1)
- SMAD5 (SMAD family member 5)
- LRRC37B (leucine rich repeat containing 37B)
- ACCS (1-aminocyclopropane-1-carboxylate synthase homolog (inactive))
- CYTL1 (cytokine like 1)
- SMCHD1 (structural maintenance of chromosomes flexible hinge domain containing 1)
- NHSL2 (NHS like 2)
- EIF3L (eukaryotic translation initiation factor 3 subunit L)
- STMN1 (stathmin 1)
- EMID1 (EMI domain containing 1)
- PRKCH (protein kinase C eta)
- YBX3 (Y-box binding protein 3)
- LSM5 (LSM5 homolog, U6 small nuclear RNA and mRNA degradation associated)
- EIF1 (eukaryotic translation initiation factor 1)
- DNAJC10 (DnaJ heat shock protein family (Hsp40) member C10)
- GRID1 (glutamate ionotropic receptor delta type subunit 1)
- RAN (RAN, member RAS oncogene family)
- PTPN21 (protein tyrosine phosphatase non-receptor type 21)
- BCLAF1 (BCL2 associated transcription factor 1)
- ERH (ERH mRNA splicing and mitosis factor)
- MARVELD1 (MARVEL domain containing 1)
- TYMS (thymidylate synthetase)
- ZNF26 (zinc finger protein 26)
- PTPN2 (protein tyrosine phosphatase non-receptor type 2)
- GNAS (GNAS complex locus)
- PCLO (piccolo presynaptic cytomatrix protein)
- IQCC (IQ motif containing C)
- CDK2AP1 (cyclin dependent kinase 2 associated protein 1)
- ZNF850 (zinc finger protein 850)
- RPS24 (ribosomal protein S24)
- PCID2 (PCI domain containing 2)
- CSNK1G1 (casein kinase 1 gamma 1)
- UBE2L5 (ubiquitin conjugating enzyme E2 L5)
- PHTF2 (putative homeodomain transcription factor 2)
- ATMIN (ATM interactor)
- FSTL1 (follistatin like 1)
- MAGED1 (MAGE family member D1)
- ORC3 (origin recognition complex subunit 3)
- TBP (TATA-box binding protein)
- RPL6 (ribosomal protein L6)
- WDR45 (WD repeat domain 45)
- MXI1 (MAX interactor 1, dimerization protein)
- RPS3A (ribosomal protein S3A)
- CALM1 (calmodulin 1)
- KIF2A (kinesin family member 2A)
- KCTD9 (potassium channel tetramerization domain containing 9)
- SNX6 (sorting nexin 6)
- DARS2 (aspartyl-tRNA synthetase 2, mitochondrial)
- ZBTB35 (zinc finger and BTB domain containing 35)
- RPL23 (ribosomal protein L23)
- PMAIP1 (phorbol-12-myristate-13-acetate-induced protein 1)
- FAM156B (family with sequence similarity 156 member B)
- YWHAQ (tyrosine 3-monooxygenase/tryptophan 5-monooxygenase activation protein theta)
- AGPS (alkylglycerone phosphate synthase)
- NPM1 (nucleophosmin 1)
- PCLAF (PCNA clamp associated factor)
- VIM (vimentin)
- SLC30A9 (solute carrier family 30 member 9)
- PSMG2 (proteasome assembly chaperone 2)
- NARS2 (asparaginyl-tRNA synthetase 2, mitochondrial)
- ARPIN-AP3S2 (ARPIN-AP3S2 readthrough)
- PGK1 (phosphoglycerate kinase 1)
- BEST1 (bestrophin 1)
- DDX1 (DEAD-box helicase 1)
- INPP4A (inositol polyphosphate-4-phosphatase type I A)
- EXOSC7 (exosome component 7)
- SEMA4D (semaphorin 4D)
- TRMT5 (tRNA methyltransferase 5)
- HSD17B4 (hydroxysteroid 17-beta dehydrogenase 4)
- COQ2 (coenzyme Q2, polyprenyltransferase)
- RPS6 (ribosomal protein S6)

Gene list: AD-28-GJ71_10uM
Dose=10uM, 2-(4-(2-Carboxyethyl)phenethylamino)-5'-N-ethylcarboxamidoadenosine, Adenosine A2A Agonists targeting ADORA2A (Novartis, 3086599)
Link: https://pubchem.ncbi.nlm.nih.gov/compound/3086599
